Organism: Homo sapiens
Source: Enrichr library RNAseq Automatic GEO Signatures Human
Set type: genes differentially expressed between conditions of a GEO RNA-seq study

Up-regulated or higher (250):
AC010970.2, ACADVL, ACAP3, ACTB, AKAP8L, ANKRD30BL, ANKZF1, ANO9, ANXA5, APLP1, APLP2, APP, ARF1, ARGLU1, ARL6IP1, ARRDC4, ASF1B, ATF3, ATG4B, ATP1A1, ATP6V0B, ATP6V0C, BRD2, BSG, C21orf58,
CACNA1A, CALM3, CANX, CBX8, CCNL1, CCNL2, CDK5RAP3, CDKN1A, CDKN1B, CFL1, CIC, CIRBP, CKB, CKS1B, CLK1, COL9A2, COX6A1, CPE, CTNNA2, CTSB, CYB5R3, CYTH2, DCXR, DNM2, DYNLL1,
DYNLL2, EEF1A1, EEF1D, EEF2, EIF1, EMC10, EME2, ENO2, EVL, FASN, FDFT1, FKBP1A, FLNA, FTH1, FTL, FUS, FXYD6, GAPDH, GATAD2B, GDI1, GGCX, GNAS, GOLGA8A, GOLGA8B, GPAA1,
GUK1, H1-0, H1-10, H1-2, H2AC19, H2BC21, H2BC5, H3-3A, H3-3B, H4C14, H4C15, HGS, HMGN2, HNRNPA2B1, HNRNPC, HNRNPH1, HSBP1, HSP90AA1, HSP90AB1, HSP90B1, HYOU1, HYPK, IDI1, ILF3, INSIG1,
IQCN, IRS2, JUN, JUNB, KIF1A, KIFC2, KLF10, KLF6, LAMA5, LAMP1, LDLR, LENG8, LPCAT1, LRCH4, LSM4, LSS, MACROH2A1, MAP1LC3B, MARCKSL1, MASP2, MAT2A, MIF, MT-ATP6, MT-ATP8, MT-CO1,
MT-CO2, MT-CO3, MT-CYB, MT-ND1, MT-ND2, MT-ND3, MT-ND4, MT-ND4L, MT-ND5, MT-ND6, MTATP6P1, MTND1P23, MTRNR2L1, MTRNR2L11, MTRNR2L12, MTRNR2L6, MTRNR2L8, MVD, MXD1, MYL6, NFE2L3, NOP56, NPIPA1, NPTX2, NSMF,
NSUN5P1, NUCLEOLIN, NUTF2, NXF1, OAZ1, OGA, P4HB, PABPC1, PABPC1L, PCBP2, PCF11, PCSK1N, PDZD4, PEBP1, PER1, PHF1, PILRB, PKD1, PKM, PLEKHA6, PLXNA3, PNPLA2, PPIA, PRDX2, PSAP,
PTMA, PTMS, PTPRS, RP11-1035H13.3, RPL10, RPL12, RPL13A, RPL18A, RPL27A, RPL3, RPL37, RPL37A, RPL39, RPL41, RPL8, RPL9P8, RPLP0, RPLP1, RPLP2, RPS11, RPS12, RPS15, RPS16, RPS18, RPS19,
RPS2, RPS20, RPS21, RPS25, RPS27, RPS28, RPS29, RPS3, RPS3A, RPS5, RPS8, RPSA, RSRP1, RTN3, SECISBP2, SERF2, SFI1, SFPQ, SLBP, SLC30A1, SNAPC4, SNRNP70, SPIDR, SPINT2, SPPL2B,
SPTAN1, SREBF2, SRP14, SRRM2, SRSF5, STMN1, STMN3, SUGP2, SYVN1, TLE5, TMBIM6, TMEM106C, TMSB10, TPD52L2, TPT1, TRIM28, TUBA1B, TUBGCP6, TUFT1, TXNIP, UBA52, UBE2S, UCHL1, WDR37, YBX1

Down-regulated or lower (250):
LGR4 POM121 YLPM1 IWS1 PPP2R5E GARS1 SOX4 MKI67 AUTS2 MEX3A TOX3 HMGXB4 ARCN1 GXYLT1 RAD23B MED1 BCL2L1 WDR43 CDK12 ZNF24 DDX17 CCP110 GOLPH3 AMD1 ZBED1
ZNF385A DDX23 SPEN MED13 BAZ1B PES1 VIRMA PA2G4 MGA FXR1 CDC27 MRFAP1L1 CTPS1 MYCL KEAP1 SMAD4 CAMSAP1 FEN1 PPIG AGO2 ASNSD1 RPL7L1 CCT4 RPRD2 SMC3
MMADHC CAND1 TRIT1 PPP2R2A SLC38A2 PAIP1 SYT4 HECTD1 SERTAD4 FBXL3 UBL4A NACC1 NMT1 RNF138 KNSTRN TSPYL5 EIF4E AASDHPPT REPIN1 NUP50 IRF2BP2 SRSF3 IVNS1ABP GMPS BCL7A
JRK PLEKHO1 ADSS2 ZFP69B UCK2 DAXX NKX2-1 SNRNP40 BUB1B SINHCAF CCNB2 RAP1B NET1 RFWD3 CEBPZ PPP6C PPAT NAA15 WSCD1 G3BP2 MAU2 UBAP2L UBE3C AGPAT5 NLN
MFN2 EYA1 MBD2 PSMD12 MDM2 ESCO1 POLR2D ARID1B SMARCA5 MFSD2A ADNP2 KCTD20 RBM12 SP3 RIF1 YTHDF2 RASSF6 RAB14 WDR82 SEC62 DLX1 SF3B3 NOL11 SERBP1 CTCF
ATXN7L3B MTREX EIF3E RANBP6 C14orf132 RAD21 NETO2 DTL CSE1L SRP68 PUF60 DDX6 ZNF281 CASP2 SLC71A1 B4GALT5 NFATC3 MARCKS ROCK1 ARHGEF26 IST1 SNRPD1 EXTL3 GADD45G USP7
CNOT9 LMNB1 PUM1 RANBP2 ZBTB33 ZNF521 TAOK1 TCF12 RDX FNBP1L KLHL23 ZNF609 KIAA1549 TRIM33 PSMD7 SOX1 PPP1CC PRPF38B LPGAT1 SLC20A1 ZNF146 MSH6 SALL2 CHML EGLN1
URB2 F8A3 KAT6A BCOR ZC3H11A PAFAH1B2 CBX6 CKAP4 SMAP2 TSR1 DHX15 USP1 CSNK2A1 PHF3 PRMT5 PHF6 GPRC5B SART3 COPB1 GRSF1 EXO5 SLC39A10 ISL1 THAP11 NUP153
UBE3A VPS4B PSMD11 SYNCRIP ARL8A SMARCAD1 VPS72 KIF5B CDC5L PSMC2 PPP3R1 PGAP4 ZNF770 RRM2 WBP11 ASCL1 POLD3 TRAPPC8 DNAJA2 PAFAH1B1 POGK ZMPSTE24 NUS1 BAZ1A MAGEF1
METTL13 ABCE1 HSPA8 ARFGEF1 COPS2 SCAF1 INSM1 UBE2D3 RTL6 CCNB1 GINS1 DHX36 CHD7 TMPO CENPF USP10 MEOX2 PPP4R3A CANT1 ARHGAP11A MBNL3 PUM2 RFC1 SCAF8 CYP51A1

Gene set: Asxl3 Bridges Bap1 Governs GSE145028 3
Study: GSE145028
